Aripiprazole
Homo sapiens, Enrichr library LINCS L1000 Chem Pert Consensus Sigs

Set type: genes differentially expressed after treatment with a drug or compound
Resource: https://maayanlab.cloud/sigcom-lincs/#/Download

Up-regulated or higher (245):
ACVR1, ADCY1, ADCY2, ADGRE5, ADH1B, AKT3, ALCAM, AMDHD2, ANGPTL2, AP1S2, APH1A, APOA2, ARHGEF40, ARMCX1, ARMCX2, ARMCX3, ARMCX6, ASPN, ATP9A, BGN, BHLHE40, BHLHE41, BIN1, CAPN3, CASP10,
CBX3, CCN3, CCNG1, CD177, CDC25B, CDK4, CDKN1B, CEMIP, CEP170, CFTR, CHEK2, CHFR, CHI3L1, CHPT1, CITED1, CLEC2B, CLGN, COL10A1, COL11A1, COL15A1, COL6A1, COL6A2, COMP, CSGALNACT1, CTSD,
CTSK, CXCL12, CXCL8, DCSTAMP, DCT, DEPTOR, DPP4, DUOX2, DUSP3, DUSP6, DZIP1, E2F5, EEF1A2, EEF1D, EFHD2, EGR2, EML4, ENO2, ETV1, F2R, FADS1, FANCL, FAP, FAR2, FBN1,
FZD7, GABRP, GAS1, GATA6, GGCT, GNPDA1, GPA33, GPX4, GPX7, GSPT2, GYG2, HACD1, HEPH, HGSNAT, HHEX, HIP1, HMGA2, HMOX1, HOOK2, HOXD1, HPGD, IGFBP1, IGFBP4, IGSF1, IKBKE,
ISLR, KCNJ2, KCNN4, KDELR3, KDM3A, KRT19, KYNU, LAMB3, LGALS3BP, LMO3, LONP1, LOXL1, LTBP2, LUM, LXN, LY96, MAB21L2, MAF, MALL, MAMLD1, MAPK6, MAPKAPK2, MAT2A, MCOLN1, MCOLN3,
MDFIC, MEX3D, MFAP2, MFGE8, MGAT4B, MIA, MICAL2, MMP11, MMP12, MMP3, MSH2, MXRA8, MYBL1, MYBPC1, MYO1D, NCOR2, NECTIN3, NELL2, NID2, NPAS2, NPY1R, NR2F1, NRCAM, NT5E, OLFM4,
OLFML2A, OPHN1, PBX1, PDE8B, PDGFD, PDLIM4, PDZRN3, PEG10, PHYH, PIGR, PIP, PLAU, PLPP2, PLXNA1, PLXNC1, PLXND1, PMEL, PMP22, PNMA8A, POSTN, PPP2R3C, PRKD3, PRRX1, PSD3, PXDN,
QPCT, RAB31, RAB32, RAPGEF5, RASA1, RHOQ, RNF144A, RNH1, ROPN1B, SAMD4A, SCD, SDC1, SEMA3C, SERPINB9, SERPINE2, SERPINF1, SH3BP5, SHISAL1, SLC17A5, SLC27A6, SLC38A6, SLC5A6, SLC75A1, SLF2, SNCA,
SNX7, SORBS3, SOX10, SOX11, SPG21, SPOCK1, SPON2, SPP1, SPRED2, SPRY1, SPRY2, SQSTM1, SRC, SREBF1, SRPX, STUB1, SUB1, SULF1, SVIL, SYNJ2, TBX3, TCF7L1, TFF1, TG, TGFBR2,
THBS2, TIA1, TIMM9, TM4SF1, TMEM158, TNC, TOX3, TRIB2, TTC3, TYR, UAP1L1, UGT2B28, WASHC4, XYLT1, ZCCHC24, ZEB1, ZEB2, ZFP36L2, ZMIZ1, ZNF706

Down-regulated or lower (240):
RCAN1, TMEM14B, NDRG1, CDC45, TNNT1, DEFB1, RAB11FIP1, NEBL, TMEM176B, FASTKD5, DLX5, HSPA5, REG1A, NFATC3, ACSL1, ABHD5, MCL1, TDRD7, SSBP2, TSPAN5, NXT2, TFF3, ESRP2, ELANE, TSPAN1,
DPT, DNAJB1, KLK8, CHL1, NQO1, MYCBP, EIF1AX, CEP76, AQP3, MAOB, CETN2, KLHDC10, TPX2, TPPP3, TUFT1, ANKS1A, EDN1, BLNK, BECN1, EMX2, MT1HL1, S100A8, TIPARP, E2F2, S100A14,
KLF9, LPL, SYBU, CA2, CYB5A, RGCC, FOXF1, POLR1D, GPR183, BRD2, PPP1R15A, ELF4, ZNF586, NAXD, CEMIP2, SURF1, TBC1D8, TOM1L1, UNC13B, RHCG, BEX1, DSE, OGDHL, LYPD1, ATP1B1,
SERPINA3, NNMT, KLK5, F3, AKR1C2, PENK, GABARAPL1, MLF1, S100A9, TM9SF3, CSRP2, CA12, TSC22D3, MICB, MECOM, CD44, ENC1, EXPH5, MAOA, IFRD1, MT1H, DIAPH1, SKAP1, PRDX1, MELK,
PRKCI, NDUFA8, ATF3, CLU, ING3, PMAIP1, CYP1A1, UBE2S, TXNIP, MT1E, IFI44, ISG15, RIT1, BAMBI, CSTA, GSTP1, PRAME, NPIPB3, RASGRP1, ZNF304, DSTN, MKRN1, AOC1, GLRX, CNOT4,
DAXX, NFAT5, ADA, AUTS2, HSDL2, PTCH1, IFI6, CFLAR, MT1X, AFF1, GADD45B, PGC, C3, IFI44L, EPHX1, RAB11FIP2, ZDHHC11, FGFR3, FXYD3, AQP4, WWC1, SESN1, TXN, UGCG, HSPA1A,
ODC1, CCL5, FOSB, MSLN, ITM2C, FKBP1B, FOXO3, DDHD2, IFIT1, TOB1, FOS, RACGAP1, PER1, CRISPLD2, PRKAR2B, CTH, TNFSF10, COBL, CDH1, TMEM14A, IMPA2, CAPN1, HMGB3, SLPI, SHCBP1,
IP6K2, RRM2, IFI27, HSPB8, DSP, TOB2, SPARCL1, MMP1, KIF20A, LCN2, LIMK2, ATP6V1B1, NDUFA1, HPSE, SIK1, GRAMD1C, IL1A, RAB25, MT1G, NEDD9, ADIRF, SERPINB2, SPRR2B, MTCL1, FUT1,
BPGM, EZR, KRT13, SPRR1B, DNAJB6, CLDND1, IL18, CHMP5, CFD, MX1, HERPUD1, SGCB, EFNB2, MT1M, MT1F, SNX11, TSPAN13, CGA, DNAJA1, HELLS, FAM107A, TUBB6, WIF1, JUP, YRDC,
CEBPD, TJP2, CST3, YY1AP1, FOLR1, CFAP20, ZNF394, NBEAL2, SCGB2A1, NFE2L2, PDZD2, EBI3, SCNN1A, STK10, GADD45A
